Set: Tofacitinib (citrate)_NCI-H1573
Species: Homo sapiens
Database: Harmonizome dataset Tahoe Therapeutics Tahoe 100M Perturbation Atlas
Description: Tofacitinib (citrate) perturbation in NCI-H1573 cell line (Tahoe Therapeutics)
Set type: drug perturbation
Association: gene-drug perturbation associations by differential expression of gene following drug perturbation
Measurement: gene expression by RNA-seq

Increased expression (100):
FTH1 FAM13A P4HA1 SEMA3C MCL1 GPRC5A GAPDH PABPC1 ERRFI1 SRRM2 LMO7 HSP90B1 SAMD4A VMP1 P4HB ITGB1 NDRG1 DOCK5 SLTM AKAP13 MSN SLC9D1 IGFBP3 AKAP9 KCNMA1
EGFR JMJD1C CAV2 MYH9 MACF1 ELF3 VEGFA DSPP BCAR3 MYOF ENO1 KMT2E IGF2BP2 HIVEP2 GRAMD1B ZNF638 BMP6 GOLGA4 ADAM9 PACS1 SCEL ITSN2 EEF2 CEMIP SMYD3
ANXA1 BRD2 CD163L1 SRP54 PTEN FHIP1A GRB10 UBA6 FOS DIAPH1 ANXA5 TTC3 PLS3 COPA GOLGB1 PDLIM5 PCBP2 PDIA6 MACC1 RAPGEF2 ARRDC3 CCNL1 HYOU1 BCL9L GPBP1
CPE POTEF OFD1 DOCK1 ANKRD37 NFKB1 ETS1 SLCO4A1 NFKBIA FOXP1 ARF4 TSC22D2 NR4A1 EIF4B HILPDA ANXA2 CRIM1 DTNA LAMC1 ATN1 BAIAP2L1 DDIT4 THSD4 PPP4R1 BPTF

Decreased expression (100):
TXNRD1, LRP1B, PTGS2, TMSB10, AKR1C1, ASPH, CYP24A1, STAT1, HSPA5, RPS24, TPT1, PTPRM, H1-0, ANKRD10, PDE4D, SOD2, MKI67, OSMR, RPL35A, ANKRD12, PGK1, MT2A, TBC1D22A, GCLC, MCTP1,
SLC38A1, GM2A, SEMA4B, RPL34, SCD, NAMPT, EFNA5, SLC7A11, NDE1, RPL37A, NFE2L2, ZMYND8, PARP14, ARL6IP1, RPS25, RPS8, GPC6, SPTSSA, SDC4, LANCL2, RAB1A, RPS21, RPLP1, TMTC2, VCL,
IER3, HNRNPA2B1, MYL12A, ZFAND6, SCLT1, TKT, TAS2R14, CES1, RPL23, NPC1, ARFGEF2, BRWD3, TPTEP2-CSNK1E, ARF1, RPS23, ABLIM1, CD55, POU2F1, GNAS, LGALS12, RPS3, PATJ, ABCC1, BIRC3, RAD21,
MARF1, COXFA4L3, CSGALNACT1, NRIP1, RPL31, RPS6, SP100, MGST1, RAB27B, GCLM, SENP5, NABP1, SLC6A6, RPL30, SLC16A3, RPL4, FBXO34, TRIM56, KRT7, S100A9, ARHGAP32, DDX5, ATP1B1, ACTG1, RBM39
